Organism: Homo sapiens
Source: Enrichr library LINCS L1000 Chem Pert
Set type: genes differentially expressed after treatment with a drug or compound
Resource: https://clue.io/

Up-regulated or higher (121):
- TMEM156 (transmembrane protein 156)
- DTNA (dystrobrevin alpha)
- IFT81 (intraflagellar transport 81)
- EID1 (EP300 interacting inhibitor of differentiation 1)
- ALOX5AP (arachidonate 5-lipoxygenase activating protein)
- CLIC4 (CLIC family member 4)
- IL16 (interleukin 16)
- FERMT2 (FERM domain containing kindlin 2)
- CDC27 (cell division cycle 27)
- FN1 (fibronectin 1)
- CASP1 (caspase 1)
- NR0B2 (nuclear receptor subfamily 0 group B member 2)
- PYY (peptide YY)
- NRXN2 (neurexin 2)
- NOX1 (NADPH oxidase 1)
- KCNAB1 (potassium voltage-gated channel subfamily A regulatory beta subunit 1)
- GJD2 (gap junction protein delta 2)
- IL12A (interleukin 12A)
- ARRB2 (arrestin beta 2)
- CTRB2 (chymotrypsinogen B2)
- DCAF11 (DDB1 and CUL4 associated factor 11)
- ADSS2 (adenylosuccinate synthase 2)
- IKBKE (inhibitor of nuclear factor kappa B kinase subunit epsilon)
- DDX27 (DEAD-box helicase 27)
- DLEC1 (DLEC1 cilia and flagella associated protein)
- COPZ1 (coat protein complex I subunit zeta 1)
- DNPH1 (2'-deoxynucleoside 5'-phosphate N-hydrolase 1)
- HAVCR1 (hepatitis A virus cellular receptor 1)
- PPFIBP2 (PPFIB scaffold protein 2)
- KLK13 (kallikrein related peptidase 13)
- IDUA (alpha-L-iduronidase)
- HSPG2 (heparan sulfate proteoglycan 2)
- PSG1 (pregnancy specific beta-1-glycoprotein 1)
- CADM4 (cell adhesion molecule 4)
- KIF5B (kinesin family member 5B)
- CLEC1B (C-type lectin domain family 1 member B)
- PROM1 (prominin 1)
- FOXN1 (forkhead box N1)
- PNLIPRP2 (pancreatic lipase related protein 2 (gene/pseudogene))
- SLC26A1 (solute carrier family 26 member 1)
- OPRM1 (opioid receptor mu 1)
- TBC1D1 (TBC1 domain family member 1)
- ZNF148 (zinc finger protein 148)
- CD24 (CD24 molecule)
- ENPP1 (ectonucleotide pyrophosphatase/phosphodiesterase 1)
- PLPBP (pyridoxal phosphate binding protein)
- PGRMC1 (progesterone receptor membrane component 1)
- LOXL2 (lysyl oxidase like 2)
- APMAP (adipocyte plasma membrane associated protein)
- LOX (lysyl oxidase)
- TCF3 (transcription factor 3)
- ZBTB24 (zinc finger and BTB domain containing 24)
- MTMR8 (myotubularin related protein 8)
- ASF1A (anti-silencing function 1A histone chaperone)
- ATP6V0A1 (ATPase H+ transporting V0 subunit a1)
- PPIA (peptidylprolyl isomerase A)
- OR10J1 (olfactory receptor family 10 subfamily J member 1)
- LAMB4 (laminin subunit beta 4)
- DICER1 (dicer 1, ribonuclease III)
- INF2 (inverted formin 2)
- FKBP1A (FKBP prolyl isomerase 1A)
- ING1 (inhibitor of growth family member 1)
- ITGA2B (integrin subunit alpha 2b)
- RTN3 (reticulon 3)
- CAPN10 (calpain 10)
- TGM3 (transglutaminase 3)
- TMEM230 (transmembrane protein 230)
- ALDOA (aldolase, fructose-bisphosphate A)
- HMBS (hydroxymethylbilane synthase)
- NR0B1 (nuclear receptor subfamily 0 group B member 1)
- SPAG7 (sperm associated antigen 7)
- GJB3 (gap junction protein beta 3)
- MTA2 (metastasis associated 1 family member 2)
- LOXL3 (lysyl oxidase like 3)
- CYTH1 (cytohesin 1)
- MAP2K7 (mitogen-activated protein kinase kinase 7)
- MAP4K1 (mitogen-activated protein kinase kinase kinase kinase 1)
- IQGAP1 (IQ motif containing GTPase activating protein 1)
- CDC14B (cell division cycle 14B)
- ATN1 (atrophin 1)
- CBLB (Cbl proto-oncogene B)
- COX7C (cytochrome c oxidase subunit 7C)
- AGRN (agrin)
- HUNK (hormonally up-regulated Neu-associated kinase)
- IMPG1 (interphotoreceptor matrix proteoglycan 1)
- IGSF3 (immunoglobulin superfamily member 3)
- ITGB1BP2 (integrin subunit beta 1 binding protein 2)
- ACAA2 (acetyl-CoA acyltransferase 2)
- TMT1A (thiol methyltransferase 1A)
- KCNMA1 (potassium calcium-activated channel subfamily M alpha 1)
- NALF2 (NALCN channel auxiliary factor 2)
- NTRK3 (neurotrophic receptor tyrosine kinase 3)
- RREB1 (ras responsive element binding protein 1)
- NPR2 (natriuretic peptide receptor 2)
- ZNF329 (zinc finger protein 329)
- MIS18A (MIS18 kinetochore protein A)
- MLN (motilin)
- HUS1 (HUS1 checkpoint clamp component)
- HEATR1 (HEAT repeat containing 1)
- CDH4 (cadherin 4)
- HLA-DRA (major histocompatibility complex, class II, DR alpha)
- PTPRC (protein tyrosine phosphatase receptor type C)
- INPP5B (inositol polyphosphate-5-phosphatase B)
- TAPBPL (TAP binding protein like)
- HLTF (helicase like transcription factor)
- HTR5A (5-hydroxytryptamine receptor 5A)
- CCND3 (cyclin D3)
- FGFR4 (fibroblast growth factor receptor 4)
- RFC5 (replication factor C subunit 5)
- NCAPD2 (non-SMC condensin I complex subunit D2)
- ALDH9A1 (aldehyde dehydrogenase 9 family member A1)
- CAPN9 (calpain 9)
- KIF2A (kinesin family member 2A)
- DNAH6 (dynein axonemal heavy chain 6)
- ASB8 (ankyrin repeat and SOCS box containing 8)
- LDOC1 (LDOC1 regulator of NFKB signaling)
- NPAS1 (neuronal PAS domain protein 1)
- LHCGR (luteinizing hormone/choriogonadotropin receptor)
- RARB (retinoic acid receptor beta)
- THAP1 (THAP domain containing 1)
- PHC1 (polyhomeotic homolog 1)

Down-regulated or lower (114):
ABCG1, ACAT1, ACOX1, ACTG1, ACTL8, ADIPOR2, ADO, ALG5, AMBN, ANO2, APPBP2, ARF1, ARHGAP25, ARID1A, ATXN7L1, BABAM2, BBS9, BMP15, CALM1, CASP3, CDH6, CDK5R1, CDK6, CEP83, CHTOP,
COG7, COMP, COQ8A, CPT2, CREB1, CREM, CRY2, CSNK1G1, CTTN, CYBA, CYLC1, CYP3A43, DAG1, DBH, DCT, DDR1, DDX3X, DDX41, DENND1A, DEPDC5, DIAPH1, DIAPH3, DNAI1, DNAJA3, DNM1,
DR1, EEIG1, EGFR, EGR4, EHD1, EHD3, EML3, ERAP1, ESR1, ETFB, FAM13A, FAM162A, FFAR3, FKBP2, FLOT1, FOLR3, FOXF1, FOXP3, FPR3, GABRA4, GAD1, GAP43, GATA3, GDI2, GDPD5,
GPER1, GPRC5B, H3C11, H3C8, ICAM3, IL4R, INPP5D, IPO13, ITGB5, JADE2, JMJD6, KLHL21, LAGE3, LCOR, MBOAT7, MNAT1, NR1I2, PCLAF, PIK3R4, PLEKHH3, PPIL2, PRG4, PRR15L, PRSS23, PSMA7,
PSME2, RFX5, RXYLT1, SGCB, SKIC2, SLC22A1, SPR, TCAF1, TCEA2, TNFRSF4, TRIB1, VAPB, VCAN, VPS28

Gene list: CPC010 HEPG2 6H-BRD-K53423944-10.0
